Organism: Homo sapiens
Source: Harmonizome dataset DeepCoverMOA Drug Mechanisms of Action
Set type: drug perturbation
Association: gene-small molecule associations by differential expression of gene following small molecule perturbation
Measurement: protein expression by mass spectrometry

High expression (100):
- DTX3L (deltex E3 ubiquitin ligase 3L)
- NR1D2 (nuclear receptor subfamily 1 group D member 2)
- ENC1 (ectodermal-neural cortex 1)
- PHLDB2 (pleckstrin homology like domain family B member 2)
- ABHD2 (abhydrolase domain containing 2, acylglycerol lipase)
- GRID1 (glutamate ionotropic receptor delta type subunit 1)
- MARCHF7 (membrane associated ring-CH-type finger 7)
- ZSWIM3 (zinc finger SWIM-type containing 3)
- PTPRD (protein tyrosine phosphatase receptor type D)
- MED10 (mediator complex subunit 10)
- IGFN1 (immunoglobulin like and fibronectin type III domain containing 1)
- STK17B (serine/threonine kinase 17b)
- WIPI1 (WD repeat domain, phosphoinositide interacting 1)
- GEM (GTP binding protein overexpressed in skeletal muscle)
- REEP1 (receptor accessory protein 1)
- HGH1 (HGH1 cochaperone)
- SLC29A2 (solute carrier family 29 member 2)
- CSTF2 (cleavage stimulation factor subunit 2)
- ZNF35 (zinc finger protein 35)
- MAP4K4 (mitogen-activated protein kinase kinase kinase kinase 4)
- SLC6A8 (solute carrier family 6 member 8)
- UNC5B (unc-5 netrin receptor B)
- SEMA4G (semaphorin 4G)
- YIF1B (Yip1 interacting factor homolog B, membrane trafficking protein)
- SH3RF2 (SH3 domain containing ring finger 2)
- USF2 (upstream transcription factor 2, c-fos interacting)
- BMP8A (bone morphogenetic protein 8a)
- COX16 (cytochrome c oxidase assembly factor COX16)
- CEP112 (centrosomal protein 112)
- RPE (ribulose-5-phosphate-3-epimerase)
- RND3 (Rho family GTPase 3)
- BCLAF3 (BCLAF1 and THRAP3 family member 3)
- FRMD6 (FERM domain containing 6)
- PDE9A (phosphodiesterase 9A)
- CRIM1 (cysteine rich transmembrane BMP regulator 1)
- FAM219A (family with sequence similarity 219 member A)
- ZNF362 (zinc finger protein 362)
- CSNK1G2 (casein kinase 1 gamma 2)
- ARHGAP22 (Rho GTPase activating protein 22)
- CYP24A1 (cytochrome P450 family 24 subfamily A member 1)
- MTRF1 (mitochondrial translation release factor 1)
- TP73 (tumor protein p73)
- HMGCR (3-hydroxy-3-methylglutaryl-CoA reductase)
- ZMYND19 (zinc finger MYND-type containing 19)
- MYC (MYC proto-oncogene, bHLH transcription factor)
- ERO1B (endoplasmic reticulum oxidoreductase 1 beta)
- MT1X (metallothionein 1X)
- BFAR (bifunctional apoptosis regulator)
- ABHD18 (abhydrolase domain containing 18)
- RPLP1 (ribosomal protein lateral stalk subunit P1)
- COA4 (cytochrome c oxidase assembly factor 4 homolog)
- ARMC7 (armadillo repeat containing 7)
- TSTD1 (thiosulfate sulfurtransferase like domain containing 1)
- CRY2 (cryptochrome circadian regulator 2)
- HFE (homeostatic iron regulator)
- UBAP1 (ubiquitin associated protein 1)
- QTGAL (queuosine-tRNA galactosyltransferase)
- EMB (embigin)
- HMGB3 (high mobility group box 3)
- CUTA (cutA divalent cation tolerance homolog)
- MGRN1 (mahogunin ring finger 1)
- BBS4 (Bardet-Biedl syndrome 4)
- GON7 (GON7 subunit of KEOPS complex)
- PGPEP1 (pyroglutamyl-peptidase I)
- MDP1 (magnesium dependent phosphatase 1)
- ANTXR1 (ANTXR cell adhesion molecule 1)
- ZNF670 (zinc finger protein 670)
- MIIP (migration and invasion inhibitory protein)
- BPTF (bromodomain PHD finger transcription factor)
- C14orf119 (chromosome 14 open reading frame 119)
- BLOC1S2 (biogenesis of lysosomal organelles complex 1 subunit 2)
- CASKIN1 (CASK interacting protein 1)
- DCLRE1C (DNA cross-link repair 1C)
- MAGEA6 (MAGE family member A6)
- COQ6 (coenzyme Q6, monooxygenase)
- UBQLN2 (ubiquilin 2)
- HAUS7 (HAUS augmin like complex subunit 7)
- TGFBR1 (transforming growth factor beta receptor 1)
- JPT1 (Jupiter microtubule associated homolog 1)
- ATXN2 (ataxin 2)
- SLC1A3 (solute carrier family 1 member 3)
- EPB41L5 (erythrocyte membrane protein band 4.1 like 5)
- ERC2 (ELKS/RAB6-interacting/CAST family member 2)
- PLEKHG5 (pleckstrin homology and RhoGEF domain containing G5)
- SPEG (striated muscle enriched protein kinase)
- SLC39A3 (solute carrier family 39 member 3)
- FAM110A (family with sequence similarity 110 member A)
- SET (SET nuclear proto-oncogene)
- DOP1A (DOP1 leucine zipper like protein A)
- PDRG1 (p53 and DNA damage regulated 1)
- RPL36A (ribosomal protein L36a)
- CENPK (centromere protein K)
- BTBD3 (BTB domain containing 3)
- DES (desmin)
- JPH1 (junctophilin 1)
- PDCD4 (programmed cell death 4)
- FANCL (FA complementation group L)
- ELF4 (E74 like ETS transcription factor 4)
- CYB5D2 (cytochrome b5 domain containing 2)
- DCHS2 (dachsous cadherin-related 2)

Low expression (100):
- ZG16B (zymogen granule protein 16B)
- AZGP1 (alpha-2-glycoprotein 1, zinc-binding)
- PIP (prolactin induced protein)
- TMEM59 (transmembrane protein 59)
- SBSN (suprabasin)
- MERTK (MER proto-oncogene, tyrosine kinase)
- ZNF274 (zinc finger protein 274)
- NOS3 (nitric oxide synthase 3)
- GARRE1 (granule associated Rac and RHOG effector 1)
- OBSL1 (obscurin like cytoskeletal adaptor 1)
- ZNF776 (zinc finger protein 776)
- ANKRD36 (ankyrin repeat domain 36)
- FGB (fibrinogen beta chain)
- CALU (calumenin)
- AXIN2 (axin 2)
- ST6GAL1 (ST6 beta-galactoside alpha-2,6-sialyltransferase 1)
- LIMCH1 (LIM and calponin homology domains 1)
- COL17A1 (collagen type XVII alpha 1 chain)
- KIZ (kizuna centrosomal protein)
- TMEM120B (transmembrane protein 120B)
- EPHA4 (EPH receptor A4)
- SLC3A2 (solute carrier family 3 member 2)
- FN1 (fibronectin 1)
- FDFT1 (farnesyl-diphosphate farnesyltransferase 1)
- B3GNT2 (UDP-GlcNAc:betaGal beta-1,3-N-acetylglucosaminyltransferase 2)
- MCRIP1 (MAPK regulated corepressor interacting protein 1)
- SNCA (synuclein alpha)
- DMAC2L (distal membrane arm assembly component 2 like)
- GSTO2 (glutathione S-transferase omega 2)
- FBXO34 (F-box protein 34)
- ALDH3B1 (aldehyde dehydrogenase 3 family member B1)
- ARL16 (ARF like GTPase 16)
- HRH1 (histamine receptor H1)
- ABCB11 (ATP binding cassette subfamily B member 11)
- WHAMM (WASP homolog associated with actin, golgi membranes and microtubules)
- ANGPTL4 (angiopoietin like 4)
- PLEKHN1 (pleckstrin homology domain containing N1)
- CSGALNACT2 (chondroitin sulfate N-acetylgalactosaminyltransferase 2)
- NECTIN2 (nectin cell adhesion molecule 2)
- TGFBR3 (transforming growth factor beta receptor 3)
- ZBED2 (zinc finger BED-type containing 2)
- DOLK (dolichol kinase)
- MYO7B (myosin VIIB)
- TMEM219 (transmembrane protein 219)
- PLEKHA7 (pleckstrin homology domain containing A7)
- ZDHHC12 (zDHHC palmitoyltransferase 12)
- KCNK1 (potassium two pore domain channel subfamily K member 1)
- MED12L (mediator complex subunit 12L)
- ZNF384 (zinc finger protein 384)
- CCDC90B (coiled-coil domain containing 90B)
- FAM171A1 (family with sequence similarity 171 member A1)
- MTF1 (metal regulatory transcription factor 1)
- TMEM64 (transmembrane protein 64)
- GPATCH11 (G-patch domain containing 11)
- NOTCH3 (notch receptor 3)
- FBXO44 (F-box protein 44)
- CENPP (centromere protein P)
- ANO8 (anoctamin 8)
- ZNF304 (zinc finger protein 304)
- CCDC57 (coiled-coil domain containing 57)
- CYBA (cytochrome b-245 alpha chain)
- ESAM (endothelial cell adhesion molecule)
- HEXD (hexosaminidase D)
- PECR (peroxisomal trans-2-enoyl-CoA reductase)
- DPF1 (double PHD fingers 1)
- ETAA1 (ETAA1 activator of ATR kinase)
- CEBPZOS (CEBPZ opposite strand)
- ST3GAL4 (ST3 beta-galactoside alpha-2,3-sialyltransferase 4)
- SESN2 (sestrin 2)
- SPTBN5 (spectrin beta, non-erythrocytic 5)
- ANKRD46 (ankyrin repeat domain 46)
- GID4 (GID complex subunit 4 homolog)
- GALNT5 (polypeptide N-acetylgalactosaminyltransferase 5)
- ZNF449 (zinc finger protein 449)
- RETREG1 (reticulophagy regulator 1)
- CCN3 (cellular communication network factor 3)
- AP1S2 (adaptor related protein complex 1 subunit sigma 2)
- CRYBG2 (crystallin beta-gamma domain containing 2)
- CDKN1B (cyclin dependent kinase inhibitor 1B)
- DCAF5 (DDB1 and CUL4 associated factor 5)
- MIER2 (MIER family member 2)
- HBB (hemoglobin subunit beta)
- SCNN1A (sodium channel epithelial 1 subunit alpha)
- MAGEF1 (MAGE family member F1)
- TIMM13 (translocase of inner mitochondrial membrane 13)
- SLC39A4 (solute carrier family 39 member 4)
- LINS1 (lines homolog 1)
- ZNF845 (zinc finger protein 845)
- CGRRF1 (cell growth regulator with ring finger domain 1)
- DDN (dendrin)
- LRP12 (LDL receptor related protein 12)
- WDR25 (WD repeat domain 25)
- PLEKHG2 (pleckstrin homology and RhoGEF domain containing G2)
- ZFAT (zinc finger and AT-hook domain containing)
- TIGD1 (tigger transposable element derived 1)
- DDA1 (DET1 and DDB1 associated 1)
- CYB5A (cytochrome b5 type A)
- KMT2C (lysine methyltransferase 2C)
- B3GNT3 (UDP-GlcNAc:betaGal beta-1,3-N-acetylglucosaminyltransferase 3)
- EMC7 (ER membrane protein complex subunit 7)

Gene list: HJC0350
Link: https://pubchem.ncbi.nlm.nih.gov/compound/22200891
